Set: AD-85-ME82_0.1uM
Species: Homo sapiens
Database: Harmonizome dataset NIBR DRUG-seq U2OS MoA Box Gene Expression Profiles
Description: Dose=0.1uM, 15-O-Desmethylascomycin (Novartis, 6450137)
Link: https://pubchem.ncbi.nlm.nih.gov/compound/6450137
Set type: drug perturbation
Association: gene-drug perturbation associations by differential expression of gene following drug perturbation
Measurement: gene expression by RNA-seq

Increased expression (47):
- MT1E (metallothionein 1E)
- RPS14 (ribosomal protein S14)
- RPL38 (ribosomal protein L38)
- RPLP2 (ribosomal protein lateral stalk subunit P2)
- MYL12B (myosin light chain 12B)
- RPS27 (ribosomal protein S27)
- ID3 (inhibitor of DNA binding 3)
- TAGLN (transgelin)
- UBC (ubiquitin C)
- HSPA8 (heat shock protein family A (Hsp70) member 8)
- FAU (FAU ubiquitin like and ribosomal protein S30 fusion)
- RPS3 (ribosomal protein S3)
- RPL35A (ribosomal protein L35a)
- UQCR10 (ubiquinol-cytochrome c reductase, complex III subunit X)
- UQCR11 (ubiquinol-cytochrome c reductase, complex III subunit XI)
- RPS27L (ribosomal protein S27 like)
- RPS29 (ribosomal protein S29)
- RPS15 (ribosomal protein S15)
- RPS21 (ribosomal protein S21)
- BLVRB (biliverdin reductase B)
- KRT81 (keratin 81)
- NME1 (NME/NM23 nucleoside diphosphate kinase 1)
- MT2A (metallothionein 2A)
- MZT2B (mitotic spindle organizing protein 2B)
- UQCC3 (ubiquinol-cytochrome c reductase complex assembly factor 3)
- RPL37 (ribosomal protein L37)
- ID1 (inhibitor of DNA binding 1)
- RPL31 (ribosomal protein L31)
- PSMB6 (proteasome 20S subunit beta 6)
- RPS10 (ribosomal protein S10)
- NDUFAF8 (NADH:ubiquinone oxidoreductase complex assembly factor 8)
- TMSB10 (thymosin beta 10)
- RPL37A (ribosomal protein L37a)
- GSTP1 (glutathione S-transferase pi 1)
- ROMO1 (reactive oxygen species modulator 1)
- HDGF (heparin binding growth factor)
- C19orf33 (chromosome 19 open reading frame 33)
- RPS27A (ribosomal protein S27a)
- RPL18 (ribosomal protein L18)
- UQCRH (ubiquinol-cytochrome c reductase hinge protein)
- POLR2C (RNA polymerase II subunit C)
- C5orf46 (chromosome 5 open reading frame 46)
- RPL8 (ribosomal protein L8)
- HSP90AB1 (heat shock protein 90 alpha family class B member 1)
- NDUFA9 (NADH:ubiquinone oxidoreductase subunit A9)
- RPL39 (ribosomal protein L39)
- CRYAB (crystallin alpha B)

Decreased expression (12):
MYL6, ZNF740, MAGED1, PPDPF, MKS1, EWSR1, PPM1G, RRM2, PKM, DHRS2, NFKBIA, KPNB1
